MRGPRX2 knockdown 96h HT29
Homo sapiens, Enrichr library L1000 Kinase and GPCR Perturbations

Set type: genes differentially expressed after knockdown, knockout, mutation or overexpression of the named gene
Resource: https://clue.io/

Up-regulated or higher (300):
AAK1 ABCG5 ACOX2 ADAM20 AGGF1 AKIRIN1 ALG13 ALG3 AMPD2 ANKRD26 ANP32B ANXA9 AOAH APBA1 ARF6 ARHGAP15 ARID4A ART4 ASH1L ATF7 ATF7IP2 ATMIN ATP6V0E1 ATP6V1G2 ATP7A
BAGE BAZ2B BEST2 BICRAL BIN3-IT1 BRF1 BTBD7 BTN2A2 BZW2 C11orf58 C14ORF56 C3AR1 CA5A CABP1 CAVIN1 CBR3 CCDC7 CCNH CCPG1 CD2 CDC50A CDK4 CDX1 CEACAM5 CEP43
CHCHD7 CHMP6 CIITA CIRSR CLCN2 CLEC1A CLIC1 CLN8 CLP1 CLXN CNDP2 CNOT9 COL11A2 COL16A1 COL2A1 CORO1B CRTC3 CSGALNACT1 CSNK2A1 CXCR3 CXCR6 CYP3A43 DAZAP1 DDA1 DDRGK1
DDX28 DENR DHDDS DHX8 DLX6 DMAC2L DMWD DNPEP DOLK DRD4 DUSP9 E2F2 EAPP EBNA1BP2 EDN2 EFCAB6 EGR1 EIF1 EIF3H EIF4EBP1 ELK1 ENTPD6 ESF1 FBRS FBXO34
FIP1L1 FKBP3 FLJ11710 FSTL4 FUT5 FXN GBX1 GDF11 GDF9 GFOD3P GNAI1 GNL2 GOLGA8B GPR107 GREB1L GRIA3 GZMM H2AC15 H2BC3 H4C5 HCG26 HEMK2 HEXA-AS1 HEXIM1 HLA-DPB1
HLA-DRB6 HLF HMGA1 HNRNPU HOXC5 HRH2 IBSP IDE IFI44 IFNA10 IGHM IL21R IMPG2 IRF1 KCNC3 KCNIP1 KCTD17 KDM5A KIF17 KIN KLF12 KLF17P1 KLHL28 KMT2A KRR1
LIME1 LINC00472 LINC01711 LOC100134713 LOC729164 LPL LSM6 MAD2L1BP MAGT1 MAMLD1 MCAT MED27 MIA2 MICALL2 MKKS MMP14 MRGBP MRPS34 MVP MYC MYRIP NAA15 NCAM2 NEDD9 NEUROD6
NFYA NGRN NMRK2 NMT2 NPY1R NPY6RP NT5M NTRK3 NUDC NUDT18 NUP88 NXF2 NXPE4 OR7C1 P2RY14 PARL PAX8 PCDHA10 PCDHA5 PCDHB13 PCDHB3 PDCD1 PDE1B PDGFA PECAM1
PES1 PEX11A PFKFB4 PIGK PIK3C2A PLCB1 PLD2 PNMT POP1 POP4 PPARD PPCS PPFIA2 PRDM1 PRDM2 PRKAG2 PRKCH PRPF38B PSMB1 PSMB10 PSMB9 PTPN7 PTTG3P RALGAPB RALGPS1
RASGRF1 RBCK1 RER1 RGS10 RIC8B RIPOR2 RNF8 RPAP3 RPL14 RPL3 RPP38 RYR2 SAFB SEC14L1 SECTM1 SERPINA4 SERPINE1 SETD1B SFPQ SIK3 SIRT3 SLC1A5 SLC2A9 SLC35A2 SLC35E2A
SLC48A1 SLCO1C1 SMOX SNRNP200 SP110 SPOUT1 SRRT SS18L2 SSX3 SUCLG1 SULT1B1 SUPT16H SVEP1 TADA2A TAGLN2 TAOK2 TAT TBX10 TCP11 TESMIN TLL2 TLR6 TMEM214 TRAF3 TRAF3IP3
TRIAP1 TRIM28 TRIO TRIP12 TRPC2 UBQLN2 UPF1 USP6 VAPB VIPR1 WDR4 WWP2 YIPF3 YWHAB ZBTB18 ZC2HC1C ZCCHC14 ZGPAT ZKSCAN1 ZNF14 ZNF571 ZNF587 ZNF592 ZNF606 ZNF813

Down-regulated or lower (300):
DENND4B, ZMYM4, BFSP1, RPS18, PTPN9, LRIT1, DNAH6, CCDC33, ACTN3, DPYSL2, RHBDD3, ABCB4, OTUD7B, IFNA2, ZFYVE9, FDPS, CEP41, ETV2, UBE2L3, INSIG2, BTNL8, RBMY2FP, SCN2B, EFNA5, CBX2,
CADPS, LILRP2, HLA-DQB2, WNT8B, RECK, SLC25A42, CACNA1S, ITM2B, RBPJL, CHRNA4, RXFP3, OVGP1, DNAI7, PDIA4, SREBF2, XCR1, HTR4, PPP2R5D, GNL3L, TMEM222, AKAP6, BBS9, MKLN1, SP3P, SMR3A,
H2BC13, FOXB1, BANF1, RNF123, LFNG, PDE6D, P4HB, LSM12, KRT37, FGF21, FAXDC2, PIGQ, LRRC37A4P, ASB1, RHOBTB1, ACIN1, HCN2, ACOXL, LSS, ZNF133, EDA, RUNX1T1, CTDNEP1, ANP32A, RIPK2,
PRPH2, NKAIN1, CACNA1F, DMPK, MTNR1A, PLCH1, AANAT, SLC17A5, LOC257152, NEUROG2, BCL2L13, MRM1, MTFR1, ADRB3, KRT6A, NECAP1, LY96, TTF2, CUTA, CD7, CD209, HBD, ST6GAL1, FBXW4, ABCC8,
CADM3, WDR70, BAIAP3, SREK1IP1, B4GALT7, SMIM7, ITGAE, ZNF355P, GARNL3, LOC155060, ST18, LAMTOR5, DOCK5, PRSS53, TNR, WDTC1, ADCYAP1, PCDH1, MZB1, SCRT1, COMMD4, PRDM9, HSD17B14, MCUB, DLX4,
ECHDC3, EFHC2, TCEA1, PPP1R12B, PTP4A2, LGALS14, TMPRSS15, MAST1, CFTR, P2RY1, H3-4, CSDC2, ARTN, NOL6, CDX4, VPS28, CMA1, TRMT1, TEF, IFNGR2, CCAR2, PRLR, GPR25, STMN3, ZFR2,
IL10RB, TRAPPC3, ARHGAP35, SAMD4B, OTOR, SMARCD3, MUSK, POMP, RPL36, PTGES2, CAB39L, PSPN, DSC3, NPHP1, BRCA2, LRRC75B, PCBP1, TBCE, ARHGAP44, NRL, KCNE1, DNAJC16, RIMS3, RNF216, TMCO1,
CRHR1, TRPM6, CNKSR1, APH1A, DNMT3L, MAP3K13, EIF5A2, GLRA1, NSG2, CYB5R1, ATP1B1, LRRN2, RPL27, CACFD1, CPLANE1, MYH15, PITX2, RBBP9, MYL4, PDE6G, AHCYL1, EXOC6B, METTL18, TUBGCP2, GFRA4,
GRIP1, TRNAU1AP, MRS2, IL10, PACC1, RPS2, GJB3, SEMA4G, EIF1AX, SPATA6L, TMEM115, H1-2, NTN1, NSL1, LOC100507164, MAP1LC3C, KCTD2, GPBP1L1, SERPINB13, FRMD1, EZR, VPS45, POU4F3, DMC1, RBM4B,
CMKLR2, IL36G, WASF1, BUD31, LAMTOR3, MAGEC3, CRYBB2, ACTL6B, MLN, HOXD12, DTX2P1-UPK3BP1-PMS2P11, TRMT61A, RFX3, MIP, TACR1, CAPZB, ZNF770, ZSCAN32, ADCY8, ETV3, NCK2, SLC4A5, NIPAL2, VEZT, CAV3,
AASS, RPS23, POLD3, ARHGAP1, PRKN, GRM8, MIIP, RDH8, ADAMTSL4, TNFAIP2, BCKDHA, ELOB, MAGIX, TRO, MCHR1, LOC100130354, DELEC1, PADI4, MIR622, ZNF302, PPP1R37, SCNN1D, GABARAPL3, TPST2, WWOX,
ZNF202, IGHG1, CMC4, CDKL2, BTC, GNG13, NRXN1, NUP160, LIMK1, GADD45A, SHISAL1, FOXN3-AS2, NFIB, ABHD14A, FOXD3, DUSP3, ABCA6, CPQ, UNC93A, ZFTRAF1, LZTR1, KIAA0087, TPT1, RPL37, SSTR4
